Organism: Homo sapiens
Source: Enrichr library L1000 Kinase and GPCR Perturbations
Set type: genes differentially expressed after knockdown, knockout, mutation or overexpression of the named gene
Resource: https://clue.io/

Up-regulated or higher (300):
ACOT11, ACOXL, AHI1, AJAP1, ALX3, AMPD2, AP5Z1, APOBEC3C, APOL2, ASCC2, ASCL2, ATF7IP2, ATXN2, ATXN3, BAZ2A, BCO1, BMP3, BRAP, BTC, BTN2A2, BTN3A1, BTRC, C5AR2, C6orf47, C8orf44,
C8ORF60, CABP5, CACNA1G, CAPN6, CARD8, CCDC40, CCDC57, CDC14A, CDK11A, CDK13, CDKL3, CELF1, CEP135, CEP295, CFAP410, CFAP43, CHD9, CHRNB4, CIRSR, CLCC1, CLUH, CMKLR2, COLQ, CPLANE2, CPSF1,
CPT2, CRYBB2P1, CSF1, CTDP1, CXXC1, CYP7A1, CYSLTR1, DCAF13, DCAF17, DELE1, DMC1, DNAJC4, DNASE1, DOCK5, DOT1L, DRICH1, DYM, E4F1, ESS2, F2RL3, FAM106A, FAM174B, FAM204A, FAM224A, FETUB,
FLT3LG, FOXE3, FOXO3, FSCN2, FXN, GABARAPL3, GABRG3, GALR1, GAR1, GDF11, GDF5, GOLGA2P5, GPR161, GTF2F1, GTPBP1, GUCY1A2, H2BC13, H2BC15, H2BC3, H4C6, HEXA-AS1, HIC2, HSD17B1, IFIH1, IFNA6,
IGHV5-78, IGSF9B, IL22, IL26, IMPG2, INPP5B, IRGQ, IST1, ITSN1, KATNIP, KAZALD1, KCND1, KIAA0087, KIDINS220, KIF24, KLF8, KLHL22, KNL1, LARP7, LDB1, LINC02249, LOC100130354, LOC100134713, LOC646934, LOC729164,
LRRN2, MAGEB3, MAGIX, MAML3, MAN2C1, MAU2, MBD2, MBTD1, MEAK7, MED25, MGAT3, MGC4859, MMUT, MON2, MR1, MRE11, MTRF1L, MXD4, MYBBP1A, MYH15, MYO7B, MZF1, MZT2B, N4BP1, NAA60,
NAT8B, NCLN, NEU2, NFKB2, NHERF4, NHLH2, NPEPL1, NPFF, NPFFR1, NPHP1, NPHS1, NPRL2, NTN3, NUDC, OR2J2, OR7A10, OR7C1, OR7C2, OXCT1, PAX8, PCDH11Y, PCDHA2, PCDHB1, PCDHB17P, PCNX2,
PCYT1B, PDCD11, PES1, PEX16, PEX26, PHF20L1, PHKG2, PHLDB1, PICK1, PIDD1, PLA2R1, PLAAT2, PPARA, PPIA, PRDX2, PRKD2, PRPF31, PSME4, QTMAN, RABEP2, RARS2, RBFOX2, RBM26, REPS1, RFX3,
RGP1, RHOT2, RNF185, RNF40, RNLS, RORB, RPL12, RPL13, RPL13A, RPL7A, RPS15, RPS20, RPS24, RRP1, SCIN, SCMH1, SEPTIN6, SIGLEC8, SIM1, SLC1A4, SLC34A1, SLC6A2, SLC6A3, SMAD5-AS1, SMIM14,
SNRNP200, SNX29P2, SOCS1, SPG7, SPTA1, SS18, STX4, SUGP1, SUPT7L, SYNJ1, SYNRG, TAF1C, TAF4B, TAPBP, TAS2R8, TASL, TBC1D17, TBX6, TCF3, TH, TLL1, TLL2, TLN2, TMEM212, TMEM238L,
TMF1, TMPRSS15, TRAPPC12, TRAPPC14, TRAV8-3, TRBC2, TRGV5, TRIM38, TRIM62, TRIP11, TRMT44, TSPY1, TTLL5, TTPAL, TXNRD2, UBR2, UBXN1, URB1, UROD, USH2A, USP22, USP34, VPS37A, XRCC1, ZBTB3,
ZBTB7A, ZBTB7C, ZFTRAF1, ZMYND8, ZNF142, ZNF224, ZNF225, ZNF234, ZNF235, ZNF3, ZNF337, ZNF355P, ZNF358, ZNF432, ZNF446, ZNF493, ZNF587, ZNF613, ZNF695, ZNF696, ZNF764, ZNF79, ZNF81, ZP2, ZZEF1

Down-regulated or lower (300):
CRACDL FBXO40 SCN2B ATP2B3 CCDC134 LILRB3 NAGLU TPSD1 SOX14 ARMC7 TMEM94 HEYL GLE1 ITGAE CCDC106 SEC14L3 ADRB1 TEX13A OSBPL7 SLC25A17 AMELY HTR1A UNC93A SLC25A14 MYF6
NUDT2 LILRP2 KCNB2 ABCB11 GTSE1 RAB40A BNIP1 OPRL1 CAMK1G LPAL2 AKAP5 TSKS PPIL6 PRDX3 RGS11 VPS45 CCL16 ATG10 PDGFB SMAD6 HOXD12 DCLK2 RECQL5 PPP1R37 MCF2
EBP CDCA3 CDH7 ATP6V0A1 ANKRD2 JMJD6 DUSP13B BRD7P3 KIR3DX1 ETV3 CASR GPR37L1 OXT GSN-AS1 VPS26C CENPO GLRA2 BMP8A GLRX3 LINC01587 HTR3B GDF9 BIRC5 KLF15 FNDC8
ROBO4 PRAMEF11 ZNF335 XYLB PRKN BUB1 IBA57 SCCPDH ITPK1 KHDRBS2 RAB7A CDK7 CABP2 CATSPERZ RPSA ADPRH DHRS7 MRPS14 MIR9-1HG ZSCAN12 ADRA1D SIGLEC7 ASMT GABRR2 PPP1R2C
NR6A1 ARR3 KCNJ4 LOC100130331 ZCCHC4 SLC7A5 NPAS3 KLK15 PIGO CRYGA PFKFB1 RGSL1 ANKRD28 MTSS2 GK2 CFAP70 CCAR2 MTHFR THYN1 LYZL6 ARF6 OXCT2 RPGRIP1 MRPL41 PDE11A
ZNF35 LIG3 ASIC4 POU3F3 PADI4 RAB3D AMZ2 EIF4G2 COL19A1 HTR4 AP4S1 PGK2 KRT35 ERCC6L DLGAP2 KRT9 TNP2 TSSK2 CRHR2 SSTR1 PRKACG TLX3 HROB RS1 FABP5
HAX1 CACYBP PHKG1 PDHA2 ULK4 VPS41 MASP1 AGFG2 ENOPH1 CDON SCN5A DELEC1 CNGB1 FAM149B1 DNAJC9 AKAP6 DTX3 PVR VIPR2 RAD51 PRPS1L1 IKZF4 ELOA2 SLC22A17 MOCS3
TGFBR1 EXD2 NRF1 PRDM11 ASB4 GLRB SLCO1A2 SARDH CTAGE11P CCDC70 BAIAP2 SELENOF KCNQ3 MAP3K10 RARB EFCC1 MUSK ART1 MAP2K4 MAL MKRN7P GLRA1 HTR7P1 USP29 CTNNA3
FBXO22 ZDHHC6 GGA3 CATSPERG ODF1 CACNB4 RBM34 RBBP9 RPS13 CBL IGHG1 HS3ST3B1 CAMTA1 DDX28 PDE6G RPS29 KCNA2 KCNJ14 HLA-DOA H2AP TEX28 AURKA LLPH CNKSR2 CCNH
CAMK2A MTNR1B ADAM5 GML TBX10 RIN3 S100A4 DOC2B DUS4L RFX2 GJA8 PACC1 NYX NFU1 ADAMTS13 CBX2 U2AF2 KCNIP2 JPH3 GLUD2 TULP2 ESRRB CACNB1 SMCP UBAP2L
FRS3 LOC100129648 CDKN2A-AS1 DKFZP434A062 CD300A PCIF1 P2RX6 LOC400084 TADA3 ADAM20 CUL2 AVL9 MTMR8 TUBGCP2 GRIK4 SLC19A4P MIA2 PRM1 SEMA7A JPH2 AKAP3 UEVLD TRPC7 BRF1 PHF7
MSN SSX7 TUB POU6F2 NCAPH2 CYP3A43 LOC100287590 GPATCH4 HEATR6 RUNX2 GRIN1 GABRQ SUMO2 PLSCR2 CDK2 OTUD7B PLA2G3 CCNA2 MIF GRK1 KIAA0509 TAF9 CPN1 CLASP2 P2RX2

Gene list: KCNMA1 knockdown 96h A549
